Gene set: Cloxacillin (sodium)_SW1417
Species: Homo sapiens
Database: Harmonizome dataset Tahoe Therapeutics Tahoe 100M Perturbation Atlas
Description: Cloxacillin (sodium) perturbation in SW1417 cell line (Tahoe Therapeutics)
Set type: drug perturbation
Association: gene-drug perturbation associations by differential expression of gene following drug perturbation
Measurement: gene expression by RNA-seq

Increased expression (100):
KMT2E, RBM39, KMT2C, EZR, FTH1, ELF3, ZFAND3, USP3, MATR3, CCNL1, H1-0, YWHAZ, XPO1, PPP1R15A, TRA2A, GOLGA4, ESYT2, LMTK2, TXNRD1, UBR5, RPS6, KDM2A, ZNRF3, JMJD1C, PTK2,
NCKAP1, LUC7L3, GCLC, MKLN1, NAMPT, SLC20A1, PABPC1, BRD2, PUM2, CTNND1, UBE2H, ARID4B, SUCO, ZNF292, RICTOR, CTNNB1, FXR1, SRPK2, PTEN, RNF145, PCBP2, RREB1, TLK1, MTMR3, LRRFIP2,
TSC22D2, ANKRD11, HSPA9, ZNF148, SNX9, RNF43, GPRC5A, BCLAF1, ANKRD28, PHC3, EPS8, TJP2, SETD2, SBF2, IGF2BP2, EGLN1, RBM25, RIOK3, TXNIP, FNBP1L, POLR2A, CKAP5, KDM7A, KDM3A, ARHGAP12,
MYH9, GARS1, KDM6A, ADAM17, NKTR, MYO10, RTN4, SLC3A2, YAP1, RPRD2, GFPT1, SPTBN1, FBXO11, PKM, OGA, DST, BMPR2, RNF149, RAB1A, SRRM2, BIRC6, EIF4A2, B4GALT5, SSBP3, PHF21A

Decreased expression (100):
MAML2, VCL, NCEH1, SDK1, SMURF2, NFAT5, DCBLD2, ABTB2, KRT8, PTPRN2, BCL2L1, GAPDH, SLC20A2, TNFRSF21, SLC12A2, ZSWIM6, KRT18, HSP90AA1, INTS6, TMSB10, MYO1E, ZBTB20, PCSK5, SERPINE2, ANXA2,
ROCK2, EHBP1, TPT1, CTNNA2, EGR1, LIMS1, NFIA, EDN1, PLSCR1, LDHA, CCND1, TAS2R14, PTPRK, EPCAM, EXOC4, COTL1, STAT1, RPL12, TMEM123, TEAD1, GMDS, HSPD1, AKAP12, IMMP2L, KCNH8,
IFRD1, RPS21, KLF6, ARL6IP1, PDLIM5, ZBTB38, WWC1, CMIP, UBAP2, TGFA, RPS24, CDC42BPA, ACTG1, RPLP0, DDX5, DLG1, RALY, SMAD3, MYL12B, ANXA3, DLC1, AGAP1, SAMD4A, SNTB1, SOX4,
KRT20, CALM1, PARD3B, TJP1, GNB1, RND3, CALM2, ZNF217, CEMIP, MALT1, SPTLC2, GNAS, IFI6, SMAD2, ZFP36L2, SLC5A3, YWHAB, SORBS1, KLF5, PMEPA1, SP100, HMGA2, TBC1D8, NLK, UBASH3B
